Gene set: thioproperazine-5791
Species: Homo sapiens
Database: Harmonizome dataset CMAP Signatures of Differentially Expressed Genes for Small Molecules
Set type: small molecule perturbation
Association: gene-small molecule associations by differential expression of gene following small molecule perturbation
Measurement: gene expression by microarray

Increased expression (100):
CDKN1C, H2BC14, PRORP, JUND, MTRF1L, MST1, CCNO, DHX34, ZP2, GNL3LP1, SBNO2, POU3F1, ALOXE3, PIK3R4, RGS12, SLC22A1, GPR85, CYP39A1, POU3F4, CPA3, NAA11, TRMT9B, DHRS12, APOF, GPRASP3,
COQ7, AKAP5, SPN, ZFPM2, MYRF, PSD4, OR10H1, INSIG1, ATF7IP, GPLD1, PARP3, CTSZ, LINC03124, ADAMDEC1, BBC3, MAP3K7CL, NECTIN1, RUNX1T1, BMP7, ALOX5, ARID5A, HTR1F, KCNIP1, FOXF1, SIRPB1,
MMP25, KLF4, SLC6A20, RHO, SLC48A1, ACSS3, TYMS, NKAIN1, WHRN, ACTN2, SERPINB13, IRF2BP1, USP29, MEOX1, LDAH, ARVCF, HS3ST2, RPS6KA2, ARTN, RPL18, PDGFRB, AGFG2, FBXO2, SPOCK2, KIF1C,
MCF2L, CCDC28B, ATXN2L, NME5, CPNE7, GPRC5D, CRHR2, RAB27B, NAV3, EPB41L1, C1QL1, ZC3H7B, ZNF639, ZNF224, PPP2R2B, APOE, PTPRR, ACSBG2, SNCA, MFAP3, KIT, PIDD1, OR2W1, RIMS3, ZFP36L1

Decreased expression (97):
ACADS, AMT, ANKFY1, APPL1, ARHGAP10, ART1, ATAT1, ATP8B2, BAHCC1, BAK1, BICC1, BTBD2, CCDC71, CFAP44, CFAP45, CLCA1, CNNM4, CYP26B1, CYP2J2, DNAAF11, DNAL4, EGF, EGR2, ERN2, FAM184A,
FKBP10, FMO4, GDAP2, GLB1L, GNA13, GTF2I, H1-3, H4C4, HCG4, HOXA2, HOXC11, IL17RB, IL2, IRF2, ITGA10, JHY, KRT86, LDAF1, LHPP, LNPEP, LOC100287590, LRRK1, LSM14B, MACF1, MANBA,
MBTPS2, MEIS1, MMP3, MOCS3, MYO1D, NABP1, NFS1, NKX3-2, NUP62CL, OGFRL1, OSMR, PCDH17, PDE12, PDPR, PGGT1B, PODXL2, POMT2, POTEKP, PRR4, RAB3IL1, RGS17, RHPN1-AS1, RNPEPL1, SCAI, SERPINI1,
SLC35C1, SLC46A3, SLC4A8, SLITRK5, SMPDL3B, STEEP1, STK16, TMEM132A, TRAIP, TRPV6, TUBA3C, TXK, UNC119, USP27X, VASH1, WDR4, XRCC3, ZNF428, ZNF510, ZNF671, ZNF702P, ZNF778
